Organism: Homo sapiens
Source: CM4AI KOLF21J CRISPRi Gene Perturbation Atlas, Harmonizome

Up-regulated genes (193):
ABCC12, ACTL7A, ADAT2, ADGRG7, AGAP2, ALG10B, ALOX15B, AQP7, ARR3, ASB17, ATP1A4, BHMT2, BLID, BMP5, BNC2, BPIFB1, C1orf141, C2orf78, CAMK4, CD160, CD79A, CDH16, CDKN2C, CFAP144, CH25H,
CHMP7, CIMIP2C, CKMT2, CLEC17A, CLXN, CMPK2, CNR2, COMP, CPB2, CPLX4, CX3CR1, CYSLTR1, DAO, DBNDD2, DKK4, DLX1, DRC1, DUOXA1, ECSCR, EDN2, EIF2S3B, EMP1, ETV3L, F3, FAM168A,
FGFBP2, FHIT, FSHR, FUT5, FZD1, GABRA3, GALNTL5, GATA4, GDF7, GJB3, GJC2, GLOD5, GPR107, GPR37L1, GPR52, GPT, HECW2, HHEX, HIGD1C, HK3, IL18R1, IL31RA, INKA2, ITGB3, KAT7,
KCNC2, KCNG1, KCNJ1, KCNJ5, KCNJ9, KCNV1, KHDC4, KLF4, KLHL6, LDB2, LGALS2, LIF, LIN7B, LITAFD, LOC124900192, LRRC32, LRRC38, LRRC71, LRRC74B, LY96, LYVE1, MAMDC4, MAMLD1, MBOAT4, MINDY4B,
MRPL51, MST1, MTFR1L, MTNR1B, MUCL3, MYADML2, MYBPHL, MYH7B, MYO18A, MYO1A, NANOS2, NOG, NOTCH2NLR, NPAS4, NPIPB8, NR5A1, NRK, OC90, OR10A2, OR13H1, OR14A2, OR1B1, OR4M2, OR51I2, OR52E5,
OR5V1, OR9H1, P2RX2, P2RY13, PBOV1, PCDHAC1, PCDHB5, PCDHGB2, PCDHGB5, PERM1, PIK3R6, PLAAT4, PPP1R21, PRDM16, PRKACG, PRR18, PRR4, PRSS37, RAB9B, RBP4, RHAG, RHOJ, RIBC2, RMI2, RNF133,
RPL3L, S100A5, SACK1B, SCGB1A1, SCN2B, SH3TC2, SIPA1L2, SLC2A9, SLC4A1, SLFN11, SLFN12L, SNX13, SOST, SOX18, SPATA22, SPATA25, SPDYC, SPDYE8, ST3GAL4, TAS2R42, TCEA3, TCF21, TIMD4, TKTL1, TMEM270,
TMEM86A, TMPRSS4, TNFRSF19, TPPP, TRIM31, TRIM63, TRIM77, TSPAN1, TTC24, UBQLN2, VPS25, WNT9B, XCR1, YTHDF3, ZBED6, ZNF132, ZNF438, ZNF705D

Silenced gene: GCC1
